Gene list: Pitavastatin (Calcium)_AN3 CA
Species: Homo sapiens
Database: Harmonizome dataset Tahoe Therapeutics Tahoe 100M Perturbation Atlas
Description: Pitavastatin (Calcium) perturbation in AN3 CA cell line (Tahoe Therapeutics)
Set type: drug perturbation
Association: gene-drug perturbation associations by differential expression of gene following drug perturbation
Measurement: gene expression by RNA-seq

Increased expression (100):
PDE4D, MEST, GBE1, COL1A2, PRELID2, MAP1B, THSD4, RAD51B, EZR, TMSB4X, PDE4B, MEOX2, RHOA, FNDC3B, PDE10A, AKR1C2, HOXA3, PDK4, SPAG9, ARHGAP21, DIAPH3, HOXC6, DUSP16, ZFP36L1, VEGFA,
PRKG1, USP3, AKR1C1, TSHZ2, FGFR2, ATG10, RPL3, FER, RHOB, DNAAF9, EYA1, AP2B1, ARRDC3, SHTN1, ASPM, FSD1L, ECT2, YWHAG, BOC, AOPEP, YWHAH, EEF1A1, BTBD3, INVS, SPIRE1,
KDM1A, CDK19, CAPZA2, TRIO, EXOC6B, PCDH7, PRKN, PTPRJ, CTNNA1, QKI, LMNB1, DOT1L, ARHGEF12, SH3PXD2B, DBN1, CAMTA1, TBCD, KCNE4, COL5A2, NFKB2, SMARCA1, DMXL1, DHX15, FAM219A, CENPF,
ANKS1B, SPRY4, CCNG2, ANKRD36, RARB, HYOU1, ZBTB10, TOP2B, CBX5, VPS13C, PRRC2A, HOXC4, NCAPG, PTTG1IP, DCTN2, SLC6A4, PRKAA1, LIF, PPP2R1A, TSC22D3, CCDC82, KMT2A, RPSA, RABGAP1L, MAP3K7

Decreased expression (100):
- VIM (vimentin)
- CADM2 (cell adhesion molecule 2)
- MGP (matrix Gla protein)
- PTMA (prothymosin alpha)
- RPS8 (ribosomal protein S8)
- GOLGA4 (golgin A4)
- ACTG1 (actin gamma 1)
- MT2A (metallothionein 2A)
- RPLP1 (ribosomal protein lateral stalk subunit P1)
- GAPDH (glyceraldehyde-3-phosphate dehydrogenase)
- RPS6 (ribosomal protein S6)
- RPS24 (ribosomal protein S24)
- HMGA2 (high mobility group AT-hook 2)
- HSP90B1 (heat shock protein 90 beta family member 1)
- TMSB10 (thymosin beta 10)
- AFF4 (ALF transcription elongation factor 4)
- HSP90AA1 (heat shock protein 90 alpha family class A member 1)
- HNRNPU (heterogeneous nuclear ribonucleoprotein U)
- RPL35A (ribosomal protein L35a)
- KDM5B (lysine demethylase 5B)
- RPL37A (ribosomal protein L37a)
- ERBIN (erbb2 interacting protein)
- NFIA (nuclear factor I A)
- RPL34 (ribosomal protein L34)
- IER3 (immediate early response 3)
- NAP1L1 (nucleosome assembly protein 1 like 1)
- PRRC2C (proline rich coiled-coil 2C)
- ZEB1 (zinc finger E-box binding homeobox 1)
- B3GALT1 (beta-1,3-galactosyltransferase 1)
- NFAT5 (nuclear factor of activated T cells 5)
- TPT1 (tumor protein, translationally-controlled 1)
- RAB7A (RAB7A, member RAS oncogene family)
- TPK1 (thiamin pyrophosphokinase 1)
- NIPBL (NIPBL cohesin loading factor)
- ARID4B (AT-rich interaction domain 4B)
- VCL (vinculin)
- RACK1 (receptor for activated C kinase 1)
- RPL12 (ribosomal protein L12)
- KAZN (kazrin, periplakin interacting protein)
- RPL23 (ribosomal protein L23)
- SMYD3 (SET and MYND domain containing 3)
- RPLP2 (ribosomal protein lateral stalk subunit P2)
- RPS12 (ribosomal protein S12)
- RPL26 (ribosomal protein L26)
- RPL31 (ribosomal protein L31)
- BNIP3 (BCL2 interacting protein 3)
- FTL (ferritin light chain)
- LDHA (lactate dehydrogenase A)
- RPS25 (ribosomal protein S25)
- ITGB1 (integrin subunit beta 1)
- TEAD1 (TEA domain transcription factor 1)
- RPS14 (ribosomal protein S14)
- HSPD1 (heat shock protein family D (Hsp60) member 1)
- RPS27A (ribosomal protein S27a)
- TRA2A (transformer 2 alpha homolog)
- TAF1D (TATA-box binding protein associated factor, RNA polymerase I subunit D)
- RPS13 (ribosomal protein S13)
- CTBP2 (C-terminal binding protein 2)
- IMMP2L (inner mitochondrial membrane peptidase subunit 2)
- TPM4 (tropomyosin 4)
- RPS3 (ribosomal protein S3)
- MTDH (metadherin)
- RPL11 (ribosomal protein L11)
- RBM25 (RNA binding motif protein 25)
- RPL19 (ribosomal protein L19)
- NDRG1 (N-myc downstream regulated 1)
- CANX (calnexin)
- PABPC1 (poly(A) binding protein cytoplasmic 1)
- KPNB1 (karyopherin subunit beta 1)
- TAX1BP1 (Tax1 binding protein 1)
- RPLP0 (ribosomal protein lateral stalk subunit P0)
- RPS19 (ribosomal protein S19)
- RPS23 (ribosomal protein S23)
- PHF3 (PHD finger protein 3)
- RAPGEF6 (Rap guanine nucleotide exchange factor 6)
- SIK3 (SIK family kinase 3)
- SOX4 (SRY-box transcription factor 4)
- RPL37 (ribosomal protein L37)
- ANKRD12 (ankyrin repeat domain 12)
- LRPPRC (leucine rich pentatricopeptide repeat containing)
- RPL13A (ribosomal protein L13a)
- GPHN (gephyrin)
- RPS10 (ribosomal protein S10)
- ASH1L (ASH1 like histone lysine methyltransferase)
- PDIA3 (protein disulfide isomerase family A member 3)
- TTC3 (tetratricopeptide repeat domain 3)
- MICU1 (mitochondrial calcium uptake 1)
- RLF (RLF zinc finger)
- PEG10 (paternally expressed 10)
- CDK13 (cyclin dependent kinase 13)
- TULP4 (TUB like protein 4)
- HNRNPC (heterogeneous nuclear ribonucleoprotein C)
- RPL9 (ribosomal protein L9)
- SSBP2 (single stranded DNA binding protein 2)
- FBXO11 (F-box protein 11)
- REV3L (REV3 like, DNA directed polymerase zeta catalytic subunit)
- COTL1 (coactosin like F-actin binding protein 1)
- PGK1 (phosphoglycerate kinase 1)
- RPL36 (ribosomal protein L36)
- AGAP1 (ArfGAP with GTPase domain, ankyrin repeat and PH domain 1)
